# CRCGN015_MCF10A_48H:A23

Organism: Homo sapiens
Source: Harmonizome dataset Carcinogenome Chemical Perturbation Carcinogenicity Signatures
Set type: small molecule perturbation
Association: gene-small molecule perturbation associations by differential expression of gene following small molecule perturbation
Measurement: gene expression by L1000 assay

(4-chloro-2-methylphenoxy)acetic acid 35.53 um perturbation at 48 h in MCF10A (Carcinogenome)

Increased expression (19):
- PPARG (peroxisome proliferator activated receptor gamma)
- ADGRE5 (adhesion G protein-coupled receptor E5)
- ABCB6 (ATP binding cassette subfamily B member 6 (LAN blood group))
- HBA1 (hemoglobin subunit alpha 1)
- ABCF3 (ATP binding cassette subfamily F member 3)
- PACSIN3 (protein kinase C and casein kinase substrate in neurons 3)
- APOA2 (apolipoprotein A2)
- USP7 (ubiquitin specific peptidase 7)
- NR2F1 (nuclear receptor subfamily 2 group F member 1)
- NT5DC2 (5'-nucleotidase domain containing 2)
- DLK1 (delta like non-canonical Notch ligand 1)
- GPC3 (glypican 3)
- AHSG (alpha 2-HS glycoprotein)
- DUSP9 (dual specificity phosphatase 9)
- FHL5 (four and a half LIM domains 5)
- PHKA1 (phosphorylase kinase regulatory subunit alpha 1)
- CEBPA (CCAAT enhancer binding protein alpha)
- LAMA5 (laminin subunit alpha 5)
- PPP1CC (protein phosphatase 1 catalytic subunit gamma)

Decreased expression (14):
- HSPA1A (heat shock protein family A (Hsp70) member 1A)
- IGFBP7 (insulin like growth factor binding protein 7)
- PUF60 (poly(U) binding splicing factor 60)
- PLS1 (plastin 1)
- XPNPEP1 (X-prolyl aminopeptidase 1)
- PPP2R5E (protein phosphatase 2 regulatory subunit B'epsilon)
- LSM5 (LSM5 homolog, U6 small nuclear RNA and mRNA degradation associated)
- RALGDS (ral guanine nucleotide dissociation stimulator)
- DUSP14 (dual specificity phosphatase 14)
- PSME1 (proteasome activator subunit 1)
- KRT14 (keratin 14)
- MSMO1 (methylsterol monooxygenase 1)
- ARPP19 (cAMP regulated phosphoprotein 19)
- BCL2L13 (BCL2 like 13)
